Organism: Mus musculus
Source: Enrichr library HDSigDB Mouse 2021
Set type: gene signatures collected for Huntington's disease research
Resource: https://www.hdinhd.org/

Genes (192):
Abca1, Acp2, Adamts6, Adgrb3, Agps, Alcam, Ankfn1, Ano5, Arid4b, Armh3, Asah2, Atl3, Atm, Brinp3, C1galt1, Carf, Cask, Casp3, Cblb, Cd33, Cdh10, Cdkl1, Cep126, Cep135, Cep295,
Cfap97, Cntnap3, Col6a6, Cpne3, Cpne8, Creg2, Csmd3, Cwf19l2, Dcc, Ddx17, Ddx3x, Dennd1b, Dgke, Dis3, Dmd, Dnajc27, Dock7, Drc8, Dync1li2, Edil3, Ehbp1, Eid2b, Erap1, Erlec1, Exoc2,
Fam199x, Fancm, Fbxl20, Fbxo30, Fbxo48, Fem1c, Fmn2, Fmnl2, Foxj3, Gabpb2, Glce, Glis3, Gpr21, Gria2, Grik2, Grm1, Gtpbp8, Haus6, Hdac9, Hdx, Hmg20a, Hook1, Ibtk, Ids, Ift52,
Ift88, Ikbkg, Ipp, Iws1, Jade1, Kcna4, Kcnt2, Kif16b, Klf6, Klf8, Klhl20, Kmt5b, Lcorl, Lingo2, Lrch2, Lrig2, Lrp12, Lrrn1, Lyrm9, Mdga2, Mid2, Mlh3, Mmp16, Msi2, Mtdh,
Mybl1, Ndst3, Nek4, Nhlrc3, Npat, Nr3c2, Nsun3, Nucb2, Ocrl, Ogt, Orc3, Otud4, Pabpc5, Parp11, Pcdh20, Pde4b, Pfkfb2, Phf14, Phf20, Plcxd3, Plekha5, Plk4, Plxdc2, Pms2, Prpf40a,
Prune2, Ptprm, Ptprr, Qser1, Rad50, Ralgapa2, Rapgef6, Rbm26, Relch, Rev3l, Rgmb, Rictor, Rims2, Rnf152, Rnpc3, Rps6ka5, Rrm2b, Scaper, Scn3a, Sema3a, Sestd1, Sh3bgrl2, Sh3kbp1, Shld2, Slc17a5,
Slitrk3, Slitrk4, Smad9, Smarcal1, Smc5, Smyd3, Snx7, Sorcs1, Sp1, Sp4, St6gal2, St8sia4, Stil, Stxbp4, Tcf12, Tdrd5, Tenm3, Tet1, Tfdp2, Thsd7a, Tlk1, Tmem196, Tmtc2, Tnik, Trpm7,
Ttf1, Tut4, Ubr3, Uevld, Uggt2, Unc5c, Usp22, Vldlr, Washc5, Wdr17, Wdr19, Wdr35, Zbtb34, Zbtb6, Zeb2, Zmym3, Zmym4

Set: Cortex RNA M39 Module (Orangered4) PMID26900923
Study: PMID:26900923
